Organism: Homo sapiens
Source: Harmonizome dataset Carcinogenome Chemical Perturbation Carcinogenicity Signatures
Set type: small molecule perturbation
Association: gene-small molecule perturbation associations by differential expression of gene following small molecule perturbation
Measurement: gene expression by L1000 assay

Increased expression (446):
CDPF1, H2BC21, POLD4, P4HA2, YPEL5, DNAJB2, INPP1, LRP10, H2AC19, NIT1, ITFG1, FHL2, BDH1, BABAM2, STYXL1, TRIB1, ORAI3, DRAP1, SQOR, H2AC6, BLCAP, SERPINE1, FSTL3, COMMD3, MMP24-AS1-EDEM2,
CALCOCO1, STN1, H2BC5, ORMDL2, MVP, EPHB2, RBKS, TP53I3, TUBB6, H2BC12, ABTB2, FAT1, SLC50A1, HECTD3, FDXR, BECN1, PPME1, GPC1, HMGCL, FAM114A1, MICAL1, LAP3, EPHA2, FAM50A, GABARAP,
KIAA0319L, FIG4, PINK1, MICALL1, PHLDA3, TTLL1, REXO2, EPS8L2, TRAFD1, TRIP4, MRPL33, JUP, BAZ2B, MRPL49, HSD17B14, ZMAT5, METTL25B, ATP6V0E1, PBXIP1, RRAGC, TMEM53, TMUB2, WBP1L, ITGAV, IFI35,
ATP6V1E1, TMEM50A, IP6K2, BBC3, COX8A, LRPAP1, HHAT, WIPI1, UFM1, PPARG, TAX1BP3, ST6GALNAC2, BDKRB2, MAPK13, TNS3, GRN, ZMAT3, DNASE1L1, TMEM127, TRAPPC6A, WASHC3, CROT, GAK, GBA1, XPC,
COQ9, TNFSF4, TRAPPC3, OTUB2, TSG101, NDUFS2, NAGK, NUAK2, DHRS7, UBE2L6, CCDC92, GOLGB1, ABCG1, S100A3, CCL17, KIF3C, TMEM134, SEMA3C, ANKRA2, SMAD3, RABAC1, SARS1, DYNC1I2, SPAG4, BLVRA,
SYNRG, NELFE, HCFC1R1, ACOT9, CCND1, PMVK, AMIGO2, ABI1, CLEC16A, TUFT1, CSRNP2, RALGDS, NBR1, NECAP2, ARHGEF18, MYH9, OPTN, ATOSB, DDB2, BTG2, DHX32, GABARAPL1, PAOX, SLC67A1, ABHD4,
CST2, AOX1, CYB5R1, SERPINB6, MAPKBP1, RTF2, SDF2, MFSD1, COL17A1, CTSA, MPV17, CHMP2A, TRIOBP, IL18, DKK3, SKIC2, SCAND1, NMRK1, SQSTM1, TOR1B, TNFAIP1, SPINT2, SPRR1A, RAB7A, SHARPIN,
AMZ2, BASP1, OS9, ROGDI, CHMP5, GNS, SPSB1, DSG2, RAB5B, ACADVL, CST4, SIRT2, RIC8A, CCNJL, CTSF, CRNN, ARID5A, EIF3D, DYNLRB1, SMARCAL1, MOSPD1, OAS1, PDLIM1, DYSF, ARHGAP25,
CIRBP, AAMDC, CRADD, SCRN1, IRF9, CDIP1, ANXA8L1, QPCT, GLI3, SPRR1B, ARHGAP1, DACH1, ZNF79, TMEM59, RIGI, GAREM1, AADAC, GPR137B, PARP12, TNFRSF12A, RAB22A, PMP22, MMP24OS, SLC75A1, YIPF3,
SLC35F2, TIMP2, TRAPPC12, TSTD1, DHRS1, ALAS1, AMACR, AOAH, TRIAP1, MAN2B2, ALDH2, LAMTOR5, RALB, SYNPO, SPATA20, TRIM8, SUCO, TIGAR, EIF4G3, TFPI2, ABCC10, GDI1, ITGAM, TERF2IP, PLXNB2,
RRAS, GSDME, MAGED2, SLC30A9, COPG1, SERINC3, INPPL1, PYGB, CYP17A1, FGFBP1, GZMK, SPG11, CCND3, CCNG2, MARK4, ZNHIT1, SIL1, UBE2Q1, WIPF2, DTX2, SNAP29, CTSB, MLYCD, HSD3B2, ADGRG1,
GAS6, ARL6IP5, GLRB, GALNT10, VPS45, CUTA, CLTB, SFXN3, RNF103, SUGCT, PAIP2B, QSOX1, CDH22, ALDH7A1, NCF2, RASSF2, STX8, CDK5RAP3, RAB11A, CUEDC2, MAF, SLC35E2B, CHAC1, PXDC1, TNIP1,
CRISPLD2, CSGALNACT1, ECH1, CTTN, HLA-C, TNFRSF21, ALDH3B1, JAK1, RHOC, LMAN2L, MEAF6, PON3, TUBA4A, LIN37, TCEAL4, SHC2, TMEM131, IVL, VAMP8, NIPSNAP2, TM4SF1, MARCHF2, CYBC1, LOC114841035, TK2,
CUL7, LIF, POLG2, PLK2, SERPINB1, DCAF8, SLC16A4, MAP1LC3B, RIN2, SESN1, NDUFA10, LINC02762, CEACAM1, YIPF1, ANKS1A, FOSB, SLC38A10, SLC29A3, CASK, ERCC1, FAM110B, POMGNT1, KRT6A, RASSF4, HSPB1,
SCPEP1, FOXO4, RHCG, LYPD3, TOMM34, GADD45A, VPS28, HOXD1, UBAP1, BTG1, RAB4B, CDHR1, CEMIP2, PPP1R11, CREBL2, IPO13, DCBLD2, NUAK1, RIC8B, KIF16B, EPHX1, FMNL3, TMEM184B, SFTPA2, PDE1B,
VEGFC, GSTZ1, STAT3, TSPAN31, CST1, PPP2R5B, MAP7D1, SH3BP4, ACOT13, AOPEP, IDUA, ALOX15B, TOP6BL, WWC3, RIPK4, RND1, COL9A2, HIF1A, EIF6, CDA, LY6D, NUDT18, KATNIP, SUSD6, ZBTB22,
GNAI1, TNFSF12-TNFSF13, TMSB10, WHRN, NDRG1, MUC13, HLA-E, VLDLR, IGFBP3, FILIP1L, LUZP1, DNAJC4, ARHGEF28, SEMA6A, ENAH, ABCC3, AAGAB, CTSD, UQCR11, STOM, CAVIN1, GPN2, PALLD, WDR13, PIK3IP1,
RPS27L, ASTN2, RNF43, THBS3, MYOF, RGL2, RCN1, BCL2L13, SPRR2B, NADSYN1, PLEK2, ITM2B, DGKD, PEX11B, FOSL1, ZBED2, NT5M, POMT1, CCDC90B, HADHB, EBI3

Decreased expression (687):
MCM3, PLK1, CCNA2, BIRC5, MCM10, CDC20, KIF4A, KIF20A, LBR, OIP5, CDT1, RFC3, CDC45, MAD2L1, ARHGAP11A, KIF15, SPC25, TTK, MYBL2, FOXM1, CCNB2, MIS18A, CENPE, KIF14, SKA1,
ASPM, CDC6, FANCI, TOP2A, DEPDC1, CCNB1, NEIL3, TROAP, POLK, NCAPG2, NCAPH, BORA, MCM5, MCM6, EZH2, HMMR, NUP85, TRIP13, KIF18A, HJURP, PARPBP, ERCC6L, DLGAP5, BRCA1, DHFR,
NEK2, ASF1B, MKI67, MCM4, TPX2, PLK4, KIF18B, EXO1, UBE2C, FEN1, STMN1, PRC1, DCK, CDK1, GINS1, CHAF1B, FBXO5, SLC5A6, GINS2, PBK, APOA2, SNRPA, CDCA3, FIRRM, USP1,
VRK1, MCM7, CENPA, CHAF1A, NDC80, KIF11, HMGB2, STIL, PPIH, PROM1, AUNIP, HAT1, NDC1, CDC25B, DSCC1, LSM6, LMNB1, NUSAP1, UCHL5, CDCA8, PAICS, HADH, TCOF1, CDC25C, NUS1,
DBF4, MTERF3, IPO5, NUP205, RAD54L, AURKB, RPIA, ISOC1, KIF22, FXN, CHRNA5, KIF23, TK1, ZWINT, SLC25A13, NUP54, ORC6, POLA2, RACGAP1, CENPN, MCMBP, GTSE1, POLE, WDHD1, SPAG5,
BUB1, DONSON, TAF5, SPDL1, PSRC1, MSH2, RRM1, NCAPD3, WDR76, TIMELESS, CDK2, GGCT, POLD1, NAE1, DTL, PSIP1, HSPD1, POLE2, ELOVL6, RFC4, BUB1B, EXOSC8, TUBGCP4, ATAD2, DAZAP1,
PIMREG, E2F1, ANAPC1, PSMG1, CCNF, CDKN3, DDX39A, TF, UBE2S, LSM5, RAD51AP1, DNAJC15, SSRP1, RPS4Y1, PGRMC1, RMI1, CASP8AP2, NSD2, POLA1, HMGN2, KIFC1, CENPI, DUT, E2F8, TRMT5,
UNG, CLN6, ETFB, POLR1F, PLIN2, CENPQ, GPHN, CSE1L, PAXIP1, TIPIN, ADISSP, UXT, OBI1, MSH6, VDAC1, RFWD3, FANCA, TCERG1, HNRNPAB, DNA2, CENPF, RCC1, DEK, GINS3, SUV39H1,
CDK4, HSPA14, TFDP1, GCSH, H2AX, ZNF587B, CHEK1, DSN1, QSER1, MDN1, POLR1A, NCAPD2, TMPO, SIVA1, PRPF19, CASC3, CDKN1B, EIF5, DCP1A, USP39, POLR1G, SMC4, NLE1, UBA2, DNMT3B,
WEE1, PCLAF, PRMT1, ANP32B, TEDC2, SHCBP1, ZWILCH, IPO4, TDP1, TACC3, ZBTB39, NEK4, SEPHS1, RFXAP, MYC, SNRPA1, ENOPH1, ANP32E, TBC1D10C, RAD51, TUBGCP3, ZFP30, DDX56, SRSF2, SELL,
RBL1, PRKDC, CKS2, ABCE1, SAE1, DCP2, SUV39H2, XRCC3, SYNCRIP, THOP1, SNX5, SKI, NUP62, CDCA4, CEP55, LARP1, LOC124905557, TMX1, HEATR1, RAB33B, HELLS, CDC23, HNRNPA2B1, EXOSC9, ECT2,
KNTC1, PCBD1, POLE3, FANCG, NT5DC2, REEP4, CENPM, TAF9B, NKRF, NUDT1, AGO2, WDR62, TMA16, MELK, NUDT21, CFAP20, NUP160, MANEA, FBL, ZMYM1, NUP155, PFAS, NSMCE4A, PUS1, TEX30,
C1QBP, TOPBP1, PDSS1, SNRNP40, PSMA3, POLR3G, TMEM38B, ZNF200, PSMD10, SPOUT1, SRMS, UBR7, HNRNPM, CENPS-CORT, SMCHD1, CDC25A, TRA2B, GSTM5, NUDT15, CDC7, CBFB, CENPU, SHMT1, DTWD1, B4GALT6,
BRIX1, DDX11, CEP152, PDE3B, PHGDH, CKAP2, MTHFD1, TRMT11, CCNC, GDF10, TXLNG, HNRNPF, NASP, PTTG1, SNRPD2, CEP57, SLC17A9, AGPAT5, RPA3, SLC25A10, DTYMK, DCLRE1C, TRAIP, MRPS2, PRIM1,
RBMX, TRDMT1, LOC100533997, NUP43, PA2G4, NCBP1, ZNF551, ZNF180, BAG4, HNRNPA3, DNAJC9, SRSF1, TFAM, SMPD4, RRM2, EIF4EBP1, CCDC59, MAGEA12, PYDC1, WDR18, KIF20B, GALP, H2AZ2, ATAD5, MTREX,
MAGEA10, POGLUT2, GEMIN4, CPOX, SMC3, ADH5, ZBTB24, WDR4, THOC7, BCLAF1, TMEM97, FANCC, BLM, ITGB3BP, TIMM8A, RBBP4, METRN, INCENP, TTLL4, ZCCHC2, GRK6, SLC25A2, HMGB1, NOL11, SACM1L,
BARD1, RBM14-RBM4, HAUS6, RNF138, ANAPC10, PROSER1, PTGES3, RECQL4, BRIP1, NEMP1, SLC25A40, PRMT3, MATR3, SUPT16H, HMGCR, SRSF3, AHCTF1, SNRPF, NUFIP1, ASGR1, MTMR2, ZBTB35, XPO1, SF3A2, TAF4B,
RAD54B, ART3, GUF1, NRF1, ARMCX5, DCAF15, PABPC4, ARL5A, DHX35, HIRA, U2SURP, UTP20, MSX1, CKAP5, CCT8, PDCD5, UBE2V2, NPR2, POMK, CUTC, CXXC1, ITGAE, KLHL7, ZNF124, HNRNPD,
ISOC2, ZFP37, DCAF17, GAN, NPM3, ORM2, MCM9, GLDC, POLR3K, MSL2, ASF1A, SMC1A, CEP43, RANBP1, THOC1, PTBP1, SCRG1, ARL6IP1, MLLT10, SEH1L, SLC25A32, MRPL19, TGDS, REXO5, CTCF,
MAT2A, MARCO, LRP8, MRPL39, MPHOSPH9, BLMH, HNRNPDL, SRSF7, CHD1L, SLC31A1, SERBP1, POLD2, AHCY, WBP11, DLAT, S100B, MRPS27, ZBTB6, LCMT2, DIMT1, MAK16, NAT10, EIF3J, QTRT2, SRP72,
CNIH1, CREBZF, HMGA1, KMT5A, POLR2D, RAB20, KDELR1, SGPP1, MAZ, GNL3, TIMM44, SFMBT1, DDX18, KPNA3, RAD51D, MAGEB2, TEAD4, ALG6, RNASE4, MRGBP, TBP, AKR1D1, SF3A3, TRIM28, SLC19A1,
NOLC1, HAUS7, GEMIN2, ARHGAP19, TOMM70, RRP9, MMP15, CPSF6, CEP76, GATA2, EDRF1, RSRC1, PURA, YEATS4, DUSP9, ELP5, PPIP5K2, CLEC11A, PSAT1, IPO7, L2HGDH, WRAP53, MIS18BP1, HMGN5, TCP1,
ANKRD44, LOC105379278, PRPF38B, NCAPG, RBM12B, GINS4, SLC35F5, SLC66A2, CETN3, ATAD3A, MCTP2, MAP3K1, SMG9, MAGEA2B, TAF1A, THEM6, TASP1, LIN9, MCUR1, EIF3E, FAM20B, FFAR2, DNAJC3, NHLRC2, FOXRED2,
EXOSC2, PPRC1, TMEM177, ANP32A, TAF4, PLCXD1, BOP1, NPY5R, TMEM70, RBBP7, PRMT7, FHOD1, MTPAP, PVRIG, PNN, PMP2, KIF5A, MAP3K4, PALB2, PRDX4, MYO19, CALR, ZNF267, FAM120C, CAPN15,
TMF1, EEF1E1, LMAN1, UBXN8, SAP30, PPP2R5D, LSM3, ELAVL1, GLRX5, HMGN1, NUCKS1, SLC43A1, NPM1, ICE2, RAD21, POLR1E, SLC37A4, EML4, RPAIN, SEPTIN11, SLC2A4RG, DENND1A, FUS, CNOT9, PRPS2,
EIF4E, UTP18, MBNL3, PSMD6, H2AZ1, ZNF22, FAM193B, NDUFAF4, APOH, XPO7, SNRPG, CBX3, NSD1, TIMM9, RBM7, LINS1, CEP72, SELENOF, TLCD3A, SLC16A1, ATG3, GMCL1, MIS12, COQ3, AXIN1,
TAF1D, HMBS, NFYB, YBX1, NUTF2, EDC4, SGCG, CENPC, SUZ12, SLC27A5, PDCD2, BRCA2, QKI, CERS1, PRKCB, PHIP, RUVBL2, ZNF146, ANAPC15, MAP3K3, MAGEA1, LYPLA1-TCEA1, PRR5, CBLL1, ATP6V0A2,
UBE2D2, NUP153, SELENBP1, AURKA, RPS6KA3, NOC2L, NUP210, PCID2, GCN1, HNRNPL, VCPKMT, CHEK2

Set: CRCGN015_HEPG2_48H:P14
uracil mustard 33.81 um perturbation at 48 h in HEPG2 (Carcinogenome)
